Organism: Homo sapiens
Source: Enrichr library LINCS L1000 Chem Pert
Set type: genes differentially expressed after treatment with a drug or compound
Resource: https://clue.io/

Up-regulated or higher (32):
PRAME HOXB2 COTL1 KLF2 STC1 CD59 EGR3 EIF2S3 CD52 ISG15 CLU IFI6 CHEK2 CHMP6 HOXC6 GSTM3 ZNF586 NLRP2 CYP1B1 PUDP FLNB TNFSF10 PLPP3 EGR1 GRB14
CFD MDFIC SMC1A XIST THBS1 VIM EPN2

Down-regulated or lower (54):
- S100A8 (S100 calcium binding protein A8)
- HSPA6 (heat shock protein family A (Hsp70) member 6)
- RYBP (RING1 and YY1 binding protein)
- DSC2 (desmocollin 2)
- SOBP (sine oculis binding protein homolog)
- NKG7 (natural killer cell granule protein 7)
- KRT23 (keratin 23)
- IGKV1-5 (immunoglobulin kappa variable 1-5)
- MNDA (myeloid cell nuclear differentiation antigen)
- IGKV4-1 (immunoglobulin kappa variable 4-1)
- LCN2 (lipocalin 2)
- KLF5 (KLF transcription factor 5)
- TARP (TCR gamma alternate reading frame protein)
- CCL5 (C-C motif chemokine ligand 5)
- CD24 (CD24 molecule)
- ANXA3 (annexin A3)
- PLK2 (polo like kinase 2)
- SCG2 (secretogranin II)
- NFIL3 (nuclear factor, interleukin 3 regulated)
- EIF5 (eukaryotic translation initiation factor 5)
- RGS2 (regulator of G protein signaling 2)
- KDM5D (lysine demethylase 5D)
- IGLJ3 (immunoglobulin lambda joining 3)
- IGHM (immunoglobulin heavy constant mu)
- SOX4 (SRY-box transcription factor 4)
- AMD1 (adenosylmethionine decarboxylase 1)
- TNFAIP2 (TNF alpha induced protein 2)
- CXCL13 (C-X-C motif chemokine ligand 13)
- MAP7 (microtubule associated protein 7)
- RAP1GAP2 (RAP1 GTPase activating protein 2)
- DYRK2 (dual specificity tyrosine phosphorylation regulated kinase 2)
- ITGAM (integrin subunit alpha M)
- DDX3Y (DEAD-box helicase 3 Y-linked)
- DDIT4 (DNA damage inducible transcript 4)
- IGHD (immunoglobulin heavy constant delta)
- CPE (carboxypeptidase E)
- CEMIP (cell migration inducing hyaluronidase 1)
- SOD2 (superoxide dismutase 2)
- HLA-DQA1 (major histocompatibility complex, class II, DQ alpha 1)
- KRT14 (keratin 14)
- TLE4 (TLE family member 4, transcriptional corepressor)
- PTPRZ1 (protein tyrosine phosphatase receptor type Z1)
- S100A9 (S100 calcium binding protein A9)
- PLBD1 (phospholipase B domain containing 1)
- SLC39A8 (solute carrier family 39 member 8)
- MMP7 (matrix metallopeptidase 7)
- AURKB (aurora kinase B)
- GZMH (granzyme H)
- FZD7 (frizzled class receptor 7)
- SLPI (secretory leukocyte peptidase inhibitor)
- PDGFA (platelet derived growth factor subunit A)
- NPY (neuropeptide Y)
- DNAJB1 (DnaJ heat shock protein family (Hsp40) member B1)
- GALNT3 (polypeptide N-acetylgalactosaminyltransferase 3)

Set: LJP006 MCF10A 3H-BMS-387032-0.12
